Organism: Homo sapiens
Source: Harmonizome dataset LINCS L1000 CMAP Signatures of Differentially Expressed Genes for Small Molecules
Set type: small molecule perturbation
Association: gene-small molecule associations by differential expression of gene following small molecule perturbation
Measurement: gene expression by L1000 assay

Increased expression (129):
- 1060P11.3
- ABCC1 (ATP binding cassette subfamily C member 1 (ABCC1 blood group))
- AHNAK2 (AHNAK nucleoprotein 2)
- AKR1B10 (aldo-keto reductase family 1 member B10)
- AKR1C1 (aldo-keto reductase family 1 member C1)
- AKR1C2 (aldo-keto reductase family 1 member C2)
- AKR1C3 (aldo-keto reductase family 1 member C3)
- ALDH3A2 (aldehyde dehydrogenase 3 family member A2)
- ALDH6A1 (aldehyde dehydrogenase 6 family member A1)
- ALDOC (aldolase, fructose-bisphosphate C)
- ANGPT1 (angiopoietin 1)
- ASS1 (argininosuccinate synthase 1)
- ATF3 (activating transcription factor 3)
- BBOX1 (gamma-butyrobetaine hydroxylase 1)
- BLVRB (biliverdin reductase B)
- BPIFA1 (BPI fold containing family A member 1)
- BST2 (bone marrow stromal cell antigen 2)
- BTG1 (BTG anti-proliferation factor 1)
- C1R (complement C1r)
- C1RL (complement C1r subcomponent like)
- C1S (complement C1s)
- CAT (catalase)
- CBS (cystathionine beta-synthase)
- CCPG1 (cell cycle progression 1)
- CDH3 (cadherin 3)
- CEBPD (CCAAT enhancer binding protein delta)
- CFB (complement factor B)
- CFD (complement factor D)
- CITED2 (Cbp/p300 interacting transactivator with ED-rich tail 2)
- CLU (clusterin)
- COL18A1 (collagen type XVIII alpha 1 chain)
- COXFA4L2 (cytochrome c oxidase hypoxia associated subunit FA4L2)
- CREG1 (cellular repressor of E1A stimulated genes 1)
- CRYAB (crystallin alpha B)
- CTSA (cathepsin A)
- CTSD (cathepsin D)
- CXADR (CXADR cell adhesion molecule)
- DDAH2 (DDAH family member 2, ADMA-independent)
- DLK1 (delta like non-canonical Notch ligand 1)
- EPB41L1 (erythrocyte membrane protein band 4.1 like 1)
- EPHX1 (epoxide hydrolase 1)
- ERP29 (endoplasmic reticulum protein 29)
- FBLN1 (fibulin 1)
- FMO2 (flavin containing dimethylaniline monoxygenase 2)
- FOLR1 (folate receptor alpha)
- FOSB (FosB proto-oncogene, AP-1 transcription factor subunit)
- FTH1 (ferritin heavy chain 1)
- GAA (alpha glucosidase)
- GBP2 (guanylate binding protein 2)
- GCLC (glutamate-cysteine ligase catalytic subunit)
- GDF15 (growth differentiation factor 15)
- GJA1 (gap junction protein alpha 1)
- GPNMB (glycoprotein nmb)
- GPX4 (glutathione peroxidase 4)
- HMOX1 (heme oxygenase 1)
- HOXA5 (homeobox A5)
- HSPB1 (heat shock protein family B (small) member 1)
- HSPB8 (heat shock protein family B (small) member 8)
- IFI27 (interferon alpha inducible protein 27)
- IFI6 (interferon alpha inducible protein 6)
- IFIT1 (interferon induced protein with tetratricopeptide repeats 1)
- IGF1R (insulin like growth factor 1 receptor)
- IMPA2 (inositol monophosphatase 2)
- ISYNA1 (inositol-3-phosphate synthase 1)
- JAG2 (jagged canonical Notch ligand 2)
- KAZN (kazrin, periplakin interacting protein)
- LAMP2 (lysosome associated membrane protein 2)
- LEPROT (leptin receptor overlapping transcript)
- LOC100505650
- MARCHF6 (membrane associated ring-CH-type finger 6)
- MEIS2 (Meis homeobox 2)
- MFGE8 (milk fat globule EGF and factor V/VIII domain containing)
- MTA1 (metastasis associated 1)
- MX2 (MX dynamin like GTPase 2)
- MXI1 (MAX interactor 1, dimerization protein)
- NAV2 (neuron navigator 2)
- NEU1 (neuraminidase 1)
- NFKBIA (NFKB inhibitor alpha)
- NNMT (nicotinamide N-methyltransferase)
- NQO1 (NAD(P)H quinone dehydrogenase 1)
- NUPR1 (nuclear protein 1, transcriptional regulator)
- OLFML2A (olfactomedin like 2A)
- ORAI3 (ORAI calcium release-activated calcium modulator 3)
- PERP (p53 apoptosis effector related to PMP22)
- PHGDH (phosphoglycerate dehydrogenase)
- PIK3R3 (phosphoinositide-3-kinase regulatory subunit 3)
- PLAAT4 (phospholipase A and acyltransferase 4)
- PLD3 (phospholipase D family member 3)
- PLIN2 (perilipin 2)
- PLK2 (polo like kinase 2)
- PPFIBP2 (PPFIB scaffold protein 2)
- PPL (periplakin)
- PRDX2 (peroxiredoxin 2)
- PROM1 (prominin 1)
- PRUNE2 (prune homolog 2 with BCH domain)
- PSAP (prosaposin)
- RARRES1 (retinoic acid receptor responder 1)
- RHOB (ras homolog family member B)
- RNASET2 (ribonuclease T2)
- SECTM1 (secreted and transmembrane 1)
- SELENOP (selenoprotein P)
- SERPING1 (serpin family G member 1)
- SFN (stratifin)
- SIDT2 (SID1 transmembrane family member 2)
- SLPI (secretory leukocyte peptidase inhibitor)
- SNHG32 (small nucleolar RNA host gene 32)
- SPATA20 (spermatogenesis associated 20)
- SQSTM1 (sequestosome 1)
- SULT1A1 (sulfotransferase family 1A member 1)
- TACSTD2 (tumor associated calcium signal transducer 2)
- TMEM45A (transmembrane protein 45A)
- TMT1A (thiol methyltransferase 1A)
- TNFSF10 (TNF superfamily member 10)
- TNPO1 (transportin 1)
- TP53 (tumor protein p53)
- TPD52L1 (TPD52 like 1)
- TPP1 (tripeptidyl peptidase 1)
- TRA2A (transformer 2 alpha homolog)
- TRAPPC6A (trafficking protein particle complex subunit 6A)
- TRIM22 (tripartite motif containing 22)
- TSC22D3 (TSC22 domain family member 3)
- TXNRD1 (thioredoxin reductase 1)
- UBA7 (ubiquitin like modifier activating enzyme 7)
- UCP2 (uncoupling protein 2)
- VAT1 (vesicle amine transport 1)
- XAF1 (XIAP associated factor 1)
- ZNF292 (zinc finger protein 292)
- ZNF395 (zinc finger protein 395)
- ZNF91 (zinc finger protein 91)

Decreased expression (82):
IL7R, CEP15, ITGA6, EDNRA, STK17A, CCND1, AOC3, CCL19, TUBB2A, STEAP1, KPNA2, CXCL5, CXCL1, VEGFC, IER3, TUBB4B, AREG, PMEPA1, AMIGO2, IL1A, FDFT1, LTF, ALOX5AP, RFTN1, MICAL2,
HPGD, GAL, MARCKS, NT5E, ACOT9, LPAR1, MMP10, PRKCH, MS4A1, JMJD6, MXRA7, CPM, JCHAIN, PDE4B, PPID, DUSP6, FHL1, ANXA3, TOX3, SERPINE2, MMP1, HMGCS1, SRI, EGR1, DOCK4,
INSIG1, TSPAN13, IL1B, PLAT, MALL, SMAGP, IDI1, S100A12, G0S2, PRSS3, UAP1, BMP2, LRRC59, INHBA, ITGB5, PLAU, MMP9, SQLE, TSPAN8, GREM1, CNN3, PSMD2, MAP4K4, PDLIM5, TNFAIP6,
KCTD12, TRAPPC4, SERPINB2, PTGS2, MSMO1, CSGALNACT1, CEACAM6

Gene list: BRD-K50168500_canertinib_HME1_24_h_1.11_um
